Organism: Homo sapiens
Source: Enrichr library LINCS L1000 Chem Pert
Set type: genes differentially expressed after treatment with a drug or compound
Resource: https://clue.io/

Up-regulated or higher (122):
- EPB41L3 (erythrocyte membrane protein band 4.1 like 3)
- SWAP70 (switching B cell complex subunit SWAP70)
- RAB31 (RAB31, member RAS oncogene family)
- GAL (galanin and GMAP prepropeptide)
- CEMIP (cell migration inducing hyaluronidase 1)
- ASS1 (argininosuccinate synthase 1)
- DDIT4 (DNA damage inducible transcript 4)
- GABRE (gamma-aminobutyric acid type A receptor subunit epsilon)
- ITGA8 (integrin subunit alpha 8)
- HSD17B11 (hydroxysteroid 17-beta dehydrogenase 11)
- LDOC1 (LDOC1 regulator of NFKB signaling)
- SLC30A1 (solute carrier family 30 member 1)
- PTGIS (prostaglandin I2 synthase)
- RGS5 (regulator of G protein signaling 5)
- TARS1 (threonyl-tRNA synthetase 1)
- OSER1 (oxidative stress responsive serine rich 1)
- PHGDH (phosphoglycerate dehydrogenase)
- BTG3 (BTG anti-proliferation factor 3)
- PJA1 (praja ring finger ubiquitin ligase 1)
- DNAJC12 (DnaJ heat shock protein family (Hsp40) member C12)
- BAMBI (BMP and activin membrane bound inhibitor)
- RYBP (RING1 and YY1 binding protein)
- PELI1 (pellino E3 ubiquitin protein ligase 1)
- ADAMTS1 (ADAM metallopeptidase with thrombospondin type 1 motif 1)
- NR4A2 (nuclear receptor subfamily 4 group A member 2)
- IGKV1-5 (immunoglobulin kappa variable 1-5)
- ASNS (asparagine synthetase (glutamine-hydrolyzing))
- CXCL13 (C-X-C motif chemokine ligand 13)
- SAT1 (spermidine/spermine N1-acetyltransferase 1)
- LMBRD1 (LMBR1 domain containing 1)
- GATA6 (GATA binding protein 6)
- PON3 (paraoxonase 3)
- SNX6 (sorting nexin 6)
- AHSA1 (activator of HSP90 ATPase activity 1)
- TOB1 (transducer of ERBB2, 1)
- SCAND1 (SCAN domain containing 1)
- FOLR1 (folate receptor alpha)
- LPAR6 (lysophosphatidic acid receptor 6)
- BCAM (basal cell adhesion molecule (Lutheran blood group))
- RBP1 (retinol binding protein 1)
- POU2AF1 (POU class 2 homeobox associating factor 1)
- KCNE4 (potassium voltage-gated channel subfamily E regulatory subunit 4)
- H2AC6 (H2A clustered histone 6)
- CPE (carboxypeptidase E)
- PMAIP1 (phorbol-12-myristate-13-acetate-induced protein 1)
- NFIL3 (nuclear factor, interleukin 3 regulated)
- CD200 (CD200 molecule)
- CDKN2A (cyclin dependent kinase inhibitor 2A)
- MMP7 (matrix metallopeptidase 7)
- KLHL24 (kelch like family member 24)
- ALDH2 (aldehyde dehydrogenase 2 family member)
- TGFB3 (transforming growth factor beta 3)
- SLC1A4 (solute carrier family 1 member 4)
- GLS (glutaminase)
- GAS7 (growth arrest specific 7)
- PRDX2 (peroxiredoxin 2)
- NFKBIB (NFKB inhibitor beta)
- BCL6 (BCL6 transcription repressor)
- TNFRSF11B (TNF receptor superfamily member 11b)
- CHAC1 (ChaC glutathione specific gamma-glutamylcyclotransferase 1)
- SPRY2 (sprouty RTK signaling antagonist 2)
- SST (somatostatin)
- KLF9 (KLF transcription factor 9)
- JUND (JunD proto-oncogene, AP-1 transcription factor subunit)
- ST3GAL5 (ST3 beta-galactoside alpha-2,3-sialyltransferase 5)
- HP (haptoglobin)
- CTH (cystathionine gamma-lyase)
- IGL (immunoglobulin lambda locus)
- FZD5 (frizzled class receptor 5)
- MXI1 (MAX interactor 1, dimerization protein)
- IFRD1 (interferon related developmental regulator 1)
- HSPA6 (heat shock protein family A (Hsp70) member 6)
- EXOSC4 (exosome component 4)
- RBM39 (RNA binding motif protein 39)
- CADM1 (cell adhesion molecule 1)
- TSC22D3 (TSC22 domain family member 3)
- CEBPD (CCAAT enhancer binding protein delta)
- TSPAN7 (tetraspanin 7)
- ATF3 (activating transcription factor 3)
- RAP1GAP2 (RAP1 GTPase activating protein 2)
- CDKN1A (cyclin dependent kinase inhibitor 1A)
- IGKV4-1 (immunoglobulin kappa variable 4-1)
- PPP1R15A (protein phosphatase 1 regulatory subunit 15A)
- ABCB1 (ATP binding cassette subfamily B member 1)
- FOXO1 (forkhead box O1)
- RNASE1 (ribonuclease A family member 1, pancreatic)
- TENT5A (terminal nucleotidyltransferase 5A)
- MT1M (metallothionein 1M)
- HMOX1 (heme oxygenase 1)
- RHOB (ras homolog family member B)
- EDNRB (endothelin receptor type B)
- SYBU (syntabulin)
- NTRK2 (neurotrophic receptor tyrosine kinase 2)
- DDIT3 (DNA damage inducible transcript 3)
- GAS1 (growth arrest specific 1)
- CBLB (Cbl proto-oncogene B)
- IGKC (immunoglobulin kappa constant)
- CLEC5A (C-type lectin domain containing 5A)
- GLA (galactosidase alpha)
- ADM (adrenomedullin)
- GPNMB (glycoprotein nmb)
- SMAD7 (SMAD family member 7)
- ATF4 (activating transcription factor 4)
- TXNL4B (thioredoxin like 4B)
- CHI3L1 (chitinase 3 like 1)
- BMP2 (bone morphogenetic protein 2)
- GAB2 (GRB2 associated binding protein 2)
- RUNX3 (RUNX family transcription factor 3)
- IGLJ3 (immunoglobulin lambda joining 3)
- DHRS2 (dehydrogenase/reductase 2)
- OLFM1 (olfactomedin 1)
- WT1 (WT1 transcription factor)
- GNAI1 (G protein subunit alpha i1)
- SATB1 (SATB homeobox 1)
- SFTPA2 (surfactant protein A2)
- IGHM (immunoglobulin heavy constant mu)
- MAP1LC3B (microtubule associated protein 1 light chain 3 beta)
- HERPUD1 (homocysteine inducible ER protein with ubiquitin like domain 1)
- CDKN1C (cyclin dependent kinase inhibitor 1C)
- CXCR4 (C-X-C motif chemokine receptor 4)
- COL9A3 (collagen type IX alpha 3 chain)
- SLC7A11 (solute carrier family 7 member 11)

Down-regulated or lower (131):
ADRB2 AHNAK ALDH1A3 ALDH7A1 AQP3 ASF1B ATAD2 ATF5 ATP1B1 BIK BPHL CA12 CAMK2N1 CAST CAV1 CBX1 CCL18 CCN1 CCN2 CCNA2 CCNE2 CD52 CIT CLSTN1 COTL1
CP CPD CRIM1 CRYBG1 CX3CR1 DERA DHFR DKK1 DMAC2L DMXL2 DPYSL3 DST DTL DZIP3 EGFR ENC1 ERLIN1 FAM111A FBN1 FSTL1 FXYD3 GABRP GALE GALNT7 GSTZ1
HELLS IGF2BP3 IGFBP3 JAG1 KIF14 KLK11 KMO KRT15 KRT5 KRT6B KTN1 LAMC1 LMNB1 LOXL1 LOXL2 LTBP1 MAOB MAP4K4 MME MMP1 MRPS16 NCOR2 NEB NETO2 NFIB
NIPSNAP1 NIT2 NR2F2 NREP NRP1 NSD2 NT5E PBK PCCB PCM1 PCYOX1L PDGFC PDIA4 PFKP PHKB PHLDA1 PHLDA2 PPIC PPP2R3A PSIP1 PTX3 QSOX1 RAB4A RIN2 RRM2
S100A2 S100A7 S100A8 S100A9 SDC1 SERPINE1 SERPINE2 SFRP1 SLC29A1 SLC3A1 SMC2 SMC4 STC1 STEAP3 STIMATE SUCLG2 TACSTD2 TFDP1 TFPI TGFBR2 TM9SF3 TMSB15A TNFSF10 TOP2A TRIM14
TRPM4 TSPAN1 UBE2E3 VTCN1 WNT5A ZNF185

Set: LJP005 PC3 24H-HG-5-113-01-10
